Gene set: CRCGN016_MCF10A.WT.HP_24H:O03
Species: Homo sapiens
Database: Harmonizome dataset Carcinogenome Chemical Perturbation Carcinogenicity Signatures
Description: UnTrt perturbation at 24 h in MCF10A.WT.HP (Carcinogenome)
Set type: small molecule perturbation
Association: gene-small molecule perturbation associations by differential expression of gene following small molecule perturbation
Measurement: gene expression by L1000 assay

Increased expression (18):
FGFR4 EAPP ADAM10 TBX2 HBA1 GATA2 LYRM1 CDKN1B ID2 BACE2 AGR2 DHRS2 ACAA1 RTN2 ARF6 ZBTB35 PDIA5 SPTSSA

Decreased expression (13):
SGK1 RXYLT1 TIMP1 RPS5 BASP1 LRPAP1 MTERF3 TIMM17B ZNF750 PRCP CREG1 PIK3C2B EIF4G1
